# CPC008 VCAP 6H-vu0413243-1-10.0

Organism: Homo sapiens
Source: Enrichr library LINCS L1000 Chem Pert
Set type: genes differentially expressed after treatment with a drug or compound
Resource: https://clue.io/

Up-regulated or higher (32):
- ABCE1 (ATP binding cassette subfamily E member 1)
- ABL1 (ABL proto-oncogene 1, non-receptor tyrosine kinase)
- ADH5 (alcohol dehydrogenase 5 (class III), chi polypeptide)
- APRT (adenine phosphoribosyltransferase)
- ARHGAP28 (Rho GTPase activating protein 28)
- ASGR2 (asialoglycoprotein receptor 2)
- ATP9A (ATPase phospholipid transporting 9A)
- BATF (basic leucine zipper ATF-like transcription factor)
- CA12 (carbonic anhydrase 12)
- CACNB1 (calcium voltage-gated channel auxiliary subunit beta 1)
- CACYBP (calcyclin binding protein)
- CASQ2 (calsequestrin 2)
- CBFA2T2 (CBFA2/RUNX1 partner transcriptional co-repressor 2)
- CDK2 (cyclin dependent kinase 2)
- CFAP45 (cilia and flagella associated protein 45)
- CLCN7 (Cl-/H+ antiporter 7)
- CLPX (caseinolytic mitochondrial matrix peptidase chaperone subunit X)
- CLTA (clathrin light chain A)
- COL1A1 (collagen type I alpha 1 chain)
- DLGAP1 (DLG associated protein 1)
- DLGAP4 (DLG associated protein 4)
- DNAJC9 (DnaJ heat shock protein family (Hsp40) member C9)
- DSG2 (desmoglein 2)
- DYNC2LI1 (dynein cytoplasmic 2 light intermediate chain 1)
- EP400 (E1A binding protein p400)
- GMNN (geminin DNA replication inhibitor)
- GPR12 (G protein-coupled receptor 12)
- MIR9-1HG (MIR9-1 host gene)
- MSH6 (mutS homolog 6)
- NAXD (NAD(P)HX dehydratase)
- NOTCH1 (notch receptor 1)
- SPP1 (secreted phosphoprotein 1)

Down-regulated or lower (8):
AASS CAPRIN1 CTRB2 DPF2 DTNA HAVCR1 IL16 WASHC3
